# AA-30-BE85_1uM

Organism: Homo sapiens
Source: Harmonizome dataset NIBR DRUG-seq U2OS MoA Box Gene Expression Profiles
Set type: drug perturbation
Association: gene-drug perturbation associations by differential expression of gene following drug perturbation
Measurement: gene expression by RNA-seq

Dose=1uM, 4,7-Dichloro-3-hydroxy-3-(2-(4-methoxyphenyl)-2-oxoethyl)indolin-2-one, EWS-FLI1 Inhibitors targeting EWSR1, FLI1 (Novartis, 44632017)

Increased expression (72):
CDPF1 TGM2 KRTAP2-3 HRNR TIMP1 KRT18 VGF RBM14-RBM4 COTL1 MT2A ETV4 EPHA2 SSR3 MYEOV SDC4 HMGA1 MAP2K3 POLR3H S100A2 PHLDA3 ITGA3 UPP1 MT1H KRT34 SMAGP
NECTIN4 CCL4 SLC25A37 PSMD2 BCL2L1 MT1E RPS19BP1 PFN1 PDLIM4 FOXD1 SNU13 SPNS1 ESM1 NME1 GDF15 ZNF593 NOP16 NFKBIE ENTR1 ITM2C KIFC3 TEAD4 TPST1 FOSL1 PXDN
FRMD6 PHLDA2 IRAK1 TAGLN DAD1 CSNK1E SYTL3 TRIB3 PLEC IMP4 SLC25A21 PLK3 BOP1 CCL3 RRP1B TNFRSF10B GLRX PHC2 NLRP3 MAPKAPK3 KISS1 RPS2

Decreased expression (86):
TPM1, RRM2, TMSB4X, MAGED1, CLPTM1L, CPA4, TOP2A, STMN1, JPT1, CXCL14, DHRS2, PCLAF, ERG28, FSTL1, EDN2, TMEM37, ARL6IP1, SMIM29, CALM2, C1orf198, SCD, WNT11, CYB5A, MCM3, HSPA1A,
RHOBTB3, ACKR3, GINS2, MELK, CENPM, TUBA1C, UBE2C, BMP4, MXD3, GLS2, BIRC5, NAP1L1, APOBEC3B, CCDC80, CFDP1, CENPF, PIF1, HAPLN1, ORC6, PDLIM1, MAB21L4, TUBB, AKR7A2, NREP, CTSL,
TNNI3, SIVA1, SDC2, KANK2, TOMM7, CDCA3, RPS4X, KPNA2, SERPINB6, DBI, CDKN2C, EDIL3, AKIP1, KIF20A, BEX3, CA12, ACER3, LAMA5, GLIPR2, TUBB2B, CDCA2, CDKN2D, ANP32B, IMPA2, ZKSCAN2,
MAP1B, PGRMC2, N4BP1, ENO2, FXYD6-FXYD2, C19orf81, RARRES2, PLCXD1, LAMTOR4, HNRNPDL, PDXK

Link: https://pubchem.ncbi.nlm.nih.gov/compound/44632017
